AC-36-SY22_0.1uM
Homo sapiens, Harmonizome dataset NIBR DRUG-seq U2OS MoA Box Gene Expression Profiles

Dose=0.1uM, Benzeneboronic acid, Carbonic anhydrase inhibitor targeting CA4 (Novartis, 66827)

Link: https://pubchem.ncbi.nlm.nih.gov/compound/66827
Set type: drug perturbation
Association: gene-drug perturbation associations by differential expression of gene following drug perturbation
Measurement: gene expression by RNA-seq

Increased expression (253):
LSM7, RPL28, RPL37A, LMNA, NT5DC2, OLFML3, ECHS1, TRAP1, CDC20, PTOV1, RPL31, BCAR1, PEX14, RPS5, MFAP2, PHPT1, PRAF2, APEH, NCSTN, PPP4C, COX8A, UCK2, KEAP1, KRT17, IMPDH2,
SEC61A1, SELENOW, SNRPB, HMGA1, NDUFA3, EIF5AL1, NRBP1, PPP1CA, RPLP2, SNRPA, MANBAL, CTSD, YIF1A, BUD31, SMARCD2, POLR2L, CALR, AXL, TK1, COX6B1, RPS15, RPS18, OAZ1, RABAC1, GALE,
AP2S1, CIB1, C1QL1, SNRNP200, SSR4, FBXW5, TBCB, PRPF8, ROMO1, PLOD1, ATOX1, NDUFB10, RHOG, HYAL2, RAD9A, NDUFA9, CDC34, MBOAT7, ADRM1, NTMT1, DNASE1, LGALS1, NDUFA11, TPM2, TAGLN2,
RPL15, RPL18A, PPP1R13L, UTS2B, SEMA4A, NDUFA13, MLF2, SNRPD2, HSPB1, TIMP1, FAU, CD81, SSNA1, PRMT1, URM1, SNX8, CAPNS1, PES1, UBC, PAFAH1B3, HSD17B10, BLVRB, FAM50A, ADGRE5, HOMER3,
P4HB, UBE2C, TMEM9, PPDPF, ACTN4, CENPB, MAPK12, TNNI3, GSDMD, KPNA5, PLEC, AP1M1, TNFSF9, MICALL1, CCDC167, SLC3A2, ZNRD2, GET3, MMP14, HSPA4, YDJC, SYNGR1, COL28A1, EGFL7, NIBAN2,
CSKMT, MICOS13, POLR2E, TRIB3, TRIM27, POLR2F, CSNK2B, FTL, GPC1, NECTIN2, SLC25A23, AGTRAP, MRTFA, CAVIN1, SETD5, CCT7, FCHO2, KCNQ4, RRM1, LMF2, COX5B, NDUFS7, KPTN, RPS27, TNRC18,
SEMA7A, CCND3, MYDGF, ATP5ME, RUNX1, A1BG, NFXL1, S100A6, CPNE2, ABHD14A-ACY1, TSPAN9, TNIP1, RBM38, PRDX2, NPLOC4, ZDHHC8, RNPEP, PKMYT1, TGFB1I1, SCAND1, HAPLN3, CST3, UNC13D, PSKH1, MYL9,
NF2, TBC1D22A, TMEM132A, TFE3, PSMB6, PLXNB2, TRABD, FIBP, LTBR, MRPL37, DCAKD, F12, TINAGL1, S100A2, TIGD5, MRC2, DDIT4, TUFM, AURKAIP1, PRKDC, SENP1, VDAC2, PIH1D1, WDR46, GNA12,
C12orf57, SLC35B2, ZBTB45, SLC9A8, BAX, PTK7, DIAPH1, TIMM17B, PFDN6, HGS, ITGA7, LIN28B, TAF15, TOP3B, PCOLCE, PRMT2, TMEM214, NOTCH2, PTMS, SLC19A1, DUSP8, CTSA, ANKS3, PYCR1, EDEM2,
CADM4, CORO1B, BOK, SLC25A6, SHC1, NDUFV3, GAPDH, INTS1, ZSWIM8, NAPSA, ANLN, VAMP5, ZFPL1, SCARB1, FLOT1, MIOX, VPS28, RPL35A, MAP1S, CYBC1, ASPSCR1, POLD2, PTRHD1, DDX23, ZYX,
MYL2, HSPBP1, MOGS

Decreased expression (602):
NDUFAF8 LAMTOR5 RPL34 RPL27A HNRNPAB RPL11 MTCH1 CLPTM1L RPL23 RPL39L COX7A2 ERH GCN1 SMIM12 SUPT7L RPL3 RPL4 CDKN2C RBM3 LSM1 TMA7 EIF1 SRP14 C1orf122 NCOR1
RPS17 HINT1 NOLC1 PGRMC1 SRSF9 TARDBP TPT1 RPS20 CMTM3 EEF1D MBTPS1 EEF1A1 UBE2E3 EIF3F PINK1 RPL14 RPL9 RPL6 PTCD3 NPC2 PTS JTB CDIPT HINT3 NFKBIA
DHRS2 LARP6 ZNF599 UBAC1 RBM19 ACTG1 CDK4 DYNLL1 SLC25A5 DBI ZNF691 ECI2 STMN1 CTSB PARK7 PUF60 NBEAL1 PCNA SPATS2L GNAS FRMD5 RPS26 SNRPC RAN ZNRF1
UBE2V2 S100A10 AKR7A2 RPL29 HSPA1B LAYN KLHL12 RPL8 NACA2 RAB5IF PPP6C RBPMS2 KTN1 CDK5RAP2 KRT10 EPB41L1 PJA1 CENPF POLR1A GSTZ1 RMDN3 SS18 XAGE1A RPL7 ICMT
ATP5MC3 PSMG2 HRNR RPS6 SEC61B VPS72 HSBP1 WWP2 FADD RPS23 DNMT1 ENC1 RPS27A TAF11 COTL1 DCBLD1 ARPC1B RPL21 NTAN1 PCLAF FTH1 MRFAP1 SDR39U1 UBL4A RPS12
JPT2 POLG2 SYVN1 CHCHD1 SLAIN2 ATP5PF LRRC37B PGK1 CHCHD2 SPPL2A PPP4R1 ARPC1A BMS1 MUS81 MRM3 RPS13 BEX2 ATP6V0C PREB FHL2 FAM168B CHCHD3 ASRGL1 XRCC6 SIVA1
ITM2C RSL24D1 TFDP1 DGUOK PRKRA TSR3 TRIR UQCRH RPS10 ZNF185 SRSF3 SUMO2 ZWINT DNAJC5 RSU1 YBX3 RBM15B SGCB BBS7 MDH2 UNC13B GDF15 ETFA NME1-NME2 RPL12
RPS4X CALM1 CAP1 POTEF EIF4EBP2 NPR2 TMED3 MRPS23 DDX54 TIMM8A TRAF3 SLC25A17 AXIN1 CYB5A SRSF7 ZNF219 POLR3E CPSF3 SPTLC1 MAP2K5 HNRNPA2B1 ISCU HNRNPM TBC1D9B RPL13A
EEPD1 RABEPK ACTN1 WDR26 ATP6AP2 MRGBP HDHD5 SOD1 DDX17 ALDH3B1 JPT1 AKR1B1 TMEM106C FAM241B CCN2 COA4 BANP GDAP2 DDX5 TPM1 GTF2A2 TMEM263 DCTPP1 RPL7A WDR45B
ITGB1BP1 NME2 PDAP1 ZMAT2 PHRF1 PDCD6IP ATP5PO UQCRFS1 PSMB5 MRPL16 ARL8B RPL27 DNPEP MAGEA4 CETN2 CALD1 NFIL3 MTHFD2 COMMD7 MLH1 CORO2A MAGEA12 KNSTRN CDKN3 SHFL
PLPP4 RPS3A PDIA6 NPM1 POLR2K DPH3 CHRAC1 NXT1 CCT4 TEFM SFPQ POM121C PHC1 RPL23A SMYD2 ENTPD4 CDV3 CCDC142 MTMR9 NME4 SLC66A1 TMSB4X MAGEF1 MYO10 CBX2
GTF2E2 TOMM40L TYMS PEX2 AGFG1 CCNY NLRP2B PCBP1 AHCY SOX17 COMMD6 CSTF2 STAMBP TMEM54 NDN MCTS1 CFH SAMD1 ABHD11 SDF2L1 SVBP PDCD2 COX14 TRIM5 PRKCI
BEST1 METTL23 TUB POLR2M TOMM22 RPS8 TOMM7 PAPSS2 MRPL13 RPL30 ARPP19 PWWP2B TIMM10 CNDP2 CMSS1 RUNX2 DNTTIP2 EIF3I STARD8 HAT1 PDIA3 PIP5K1A PRCP NENF RTF2
PABPC4 ATF4 MYO19 RNF44 SARAF ELAVL1 ADCY8 CCT6A PPIF PANK2 SELENOK ANP32B PHLDA1 USP1 RNF7 SERF1A MRPS7 RHEB RNF115 MED30 TIPIN ATP6V0E1 EMC6 EBNA1BP2 RAB6B
TMEM98 IKZF5 ILF3 RNF34 HNRNPA1 PTPRM HSPA1A C11orf71 FURIN TTC9C MRPS16 MAGEA1 FKBP3 TOMM5 RAB14 TRIAP1 SLC30A9 CUL4A SELENOH FYTTD1 TRIP13 UQCRQ OSER1 CCDC3 MDP1
STK25 TPX2 PFDN1 CAPN2 RSRC2 PSMG3 TOR1A MATR3 UBE2L5 NSD2 SEC13 VEZF1 CBFB CPSF4 MED19 DARS2 RILPL1 RBBP8 CDK2AP1 SNX5 RBX1 RBPJ COPRS PNRC2 VPS35
NDUFB2 PRR3 YWHAQ BAG1 PPIB ADAM19 RNF103-CHMP3 RILPL2 MSL3 CCT2 CYTH3 ADGRA3 TCF7L1 SFTPA2 RAP1GAP2 CENPW SSRP1 PRELID1 NPC1 SNRPD3 ATAD5 CNOT1 TCHP WBP11 C8orf76
DR1 BCL7B BCCIP CKS2 ELOC RPS28 PIF1 COA3 LDHB ADAMTS12 SUGCT CYFIP1 SNX11 SLBP HUS1 DNAJC14 SRBD1 ARL3 ARL4D TAF9 TUSC1 ARPC2 ERCC6L2 RNASE7 CDC42EP3
EPC1 TPST1 TNIP2 CPSF7 SAC3D1 TUBA1B SERF2 BEX3 UBE2E2 GTF2H5 PURB RPS27L EI24 PTTG1IP CCNQ SIN3A TRIM8 PSMD8 BRK1 TOP2A IMMT SFSWAP CTCF EIF4G2 HNRNPD
TMEM219 FSTL1 MIEN1 KTI12 DDX24 PNPO VDAC1 SIPA1 SRI PHLDB2 ATP5F1B STRBP USP32 SAFB FEN1 RRAD ATP6V1G1 DAND5 HDDC2 NACA KDM2B VPS8 RCOR3 UBLCP1 IKBKB
MRPS2 TUBA1A TMEM70 TYW3 ZNF16 ANAPC11 PAFAH1B1 NCK2 AFG3L2 NSF PKM OSBPL9 TSPAN3 CEP95 PRKCSH ZNF143 MRPL15 APOBEC3B TBC1D13 CCSAP CCDC74B DUT IBA57 METTL2B PHF10
ZNHIT6 MTMR12 KMT5C MAP3K7CL DDB2 CNN3 KRTAP2-3 DELE1 USP34 GRPEL2 SCPEP1 HNRNPF NRF1 LTV1 MAD2L1BP EZH2 MDK KIF5B SFR1 POP7 SLC25A43 NDUFS1 RPLP0 PNMA1 MDFIC
TMSB10 SELENOS HACD3 UBL5 CERS6 TOMM34 IER5 SYAP1 ADAT3 POMT2 INO80C ZCCHC17 TPGS2 NADK2 TXNL4A UBP1 BAG5 PKN2 NXN DLC1 MAGEB2 ERBIN COX6C MPLKIP RPAP2
DCBLD2 SDF2 TMEM9B IRGQ DERPC PUM2 IFT52 NELFE NPRL2 NECAP2 AKT1 EIF2S1 FNBP1 HLA-C ARLN POP5 RPL17-C18orf32 CD40 SMOX AASDHPPT TEAD2 CIAO2A MMS19 CTNNAL1 ZRANB2
RPN2 IFT20
